Organism: Homo sapiens
Source: Harmonizome dataset NIBR DRUG-seq U2OS MoA Box Gene Expression Profiles
Set type: drug perturbation
Association: gene-drug perturbation associations by differential expression of gene following drug perturbation
Measurement: gene expression by RNA-seq

Increased expression (14):
NDUFB7, LGALS1, RPL18A, TMEM258, RPS3, C12orf57, UBC, PSMB6, UXT, NENF, RPL13A, NDUFA11, RPL8, RPS9

Decreased expression (1):
- ATP6AP2 (ATPase H+ transporting accessory protein 2)

Set: AD-49-MG76_0.01uM
Dose=0.01uM, Clozapine, 5-HT2 Antagonists;Dopamine D4 Antagonists;ADRA1B gene inhibitor targeting ADRA1B, CHRM5, DRD4, HTR1E, HTR1F (Novartis, 135398737)
Link: https://pubchem.ncbi.nlm.nih.gov/compound/135398737
